Promazine-100 mg/kg in Corn Oil-Rat-Liver-3d
Rattus norvegicus, Enrichr library DrugMatrix

Set type: genes differentially expressed in rat or human cells and tissues after a compound
Resource: https://ntp.niehs.nih.gov/drugmatrix/

Up-regulated or higher (278):
Gsta2 Washc3 Nlgn2 Acly Mrpl43 Rps8 Rbp1 Vtn Glod4 Cyp2a2 Lamtor2 Mrpl53 Atp5mc1 Uqcrh Arhgef7 Cyp2c6 Zfp36l1 Larp7 Ndufv2 Sod2 Pts Churc1 Bola1 Aox1 Bkgd
Smim14 G0s2 Cideb Gls2 Tm9sf2 Tfrc As3mt Etfb Rbm8a Ftcd Ece1 Apoc1 Rnf130 Ybx3 Hspa8 Hmgcs1 Haao Sarnp Mrps33 Btg2 Adra1b UGT1A6 Ddx21 Akr7a3 Ddx27
Lman1 Txnip Erlin1 Inpp5b Sdhb Luc7l2 Atp1b1 Slc38a4 Slco2b1 Map2k5 Fetub Sult1a1 Atp5f1a Tspan31 C13h1orf115 Esd Park7 Nme2 Cdh1 C2 Decr1 Tgoln2 Azgp1 Ppp4r3a Ttc13
Commd9 Pgap6 Adhfe1 Glmp Gnmt Prodh1 Atp5f1c Nfib Ifrd1 Creg1 Mgst1 Farp2 Plpbp Fam89b Nme1 Slc25a20 Clta Eef2 Tmt1a Tmem135 Ak2 Atp5pb Pfdn1 Kank1 G6pc1
Ddc Ube2g2 Cyp51 Rpl35a Adora3 Nudt21 Atp5mf Ephx1 Baat Rps20 Enpp3 Armc10 Zfp638 Vegfa Ndufs2 Cyp1a2 Mtx2 Fyttd1 Tmem208 Glod5 Rab5if Auh Mrps28 Rps7-ps20 C9
Cpeb4 Id2 Spp2 Ankrd13c Serpina3m Pxmp2 Tmed7 Sds Pcbp1 Mob2 Ndufb5 Rbm39 Lipc Rida Chpt1 Klf6 Cyp2c22 Ethe1 Osbpl9 C3 Gstt3 Irak1 Pdf Mxd4 Bckdhb
Ppp1ca Serpina10 Cyp3a23-3a1 Atp6v1c1 Cox7b Rin2 Bag3 Itih3 Cyp3a18 Rpl32 Osgin1 Ppcs Upb1 Rnase4 Psmb4 Ybx1 Mlycd Use1 Os9 Tmem205 Slc25a36 Gchfr Lgalsl Pbld1 Cfi
Banf1 Cth Tcea3 Gk Lypla1 Retsat Grhpr Zc3h15-ps3 Pcca Ttn Selenof Slc25a25 Chdh Itih4 Cd14 Havcr1 Ppp1r3c Srsf11 Hsd17b10 Cisd1 Tbce Ptcd3 Selenop Aadat Ltap1
Rnf19a Pold4 Nit2 Ndufa3 Rsrc2 Hmgb1 Tmod3 Tmem150a Pyroxd2 L3hypdh Mif Gstm1 Ebpl Cdo1 Jun Atg101 Nop10 Orm1 Cmbl Usp14 Pdcd6ip Hmg20b Ubl3 Hibadh Atp5po
Aldh6a1 Canx Scp2 Dpys Glul Ets2 Timm10 Fbxw5 Pon2 Kmo Ugt2b15 Rbis Slc35b3 Rpsa Nfe2l2 Pccb Paics Cyp1a1 Hspe1 Rps5 Gbe1 Fos Larp4b Atp6v1f Inmt
Pdcd2 Glyatl2 Golt1b Arg1 Mrps30 Pon1 Uox Gzf1 Reep6 Eif3h Nrep Olig1 Rarres2 Hmga2 Pabir1 Rexo2 Nae1 Cdc50a Camk1 Acp2 Notch2 Tmem256 Il18 Rras2 Abat
Popdc2 Uqcrc2 Son

Down-regulated or lower (322):
Abcb11, Abcc2, Abcc6, Abhd14b, Abhd2, Abi1, Acaa1b, Acadl, Acadm, Acadvl, Acox1, Acox2, Acsl1, Acsl4, Adamtsl4, Adi1, Adipor2, Ahcy, Aif1, Akr1a1, Akr1c14, Akr1d1, Alb, Alcam, Aldh3a2,
Ang, Apcs, Apoa1, Apoa2, Apoa5, Apoe, Arap1, Arf5, Asgr2, Aspg, Atad3a, Atp5f1d, Atp5mc2, Atp5mc3, Avpr1a, Bri3, Bsg, Btf3, C17h6orf62-ps1, C1qa, C1qb, C1qc, C4bpa, C4bpb, Ca3,
Cavin3, Ccdc126, Ccdc80, Ccl6, Cd302, Cd63, Cd74, Cdc42, Cdip1, Cebpa, CES5, Clec4f, Coa5, Col18a1, Col4a1, Comt, Copa, Copb2, Copz1, Cp, Cpb2, Cpn1, Cpq, Cpt1a, Crat,
Csrp1, Ctss, Cxcl12, Cyb5a, Cyp2e1, Cyp7a1, Dctpp1, Dgat2, Dhtkd1, Dio1, Dmgdh, Dram2, Eci3, Ehhadh, Ei24, Emc3, Enpp2, F5, Faap24, Fabp1, Fabp7, Fads1, Fads2, Fahd2a, Fasn,
Fbp1, Fcgrt, Fcna, Fkbp1a, Flna, Fmo1, Fth1, Furin, Gamt, Gc, Gckr, Gdi2, Gjb1, Gne, Gnpnat1, Golga7, Gsta3, Gstp1, Gtf2b, Guk1, Gusb, Hacd2, Hacl1, Hadh, Hadhb,
Hal, Hao2, Herpud1, Hmgcr, Hp, Hpn, Hrg, Hsd17b2, Hsd17b6, HSD3B, Hspa5, Iah1, Ibsp, Igfbp2, Igfbp3, Immt, Jtb, Kcna2, Pnp, Klkb1, Kynu, Lamtor1, Lcat, Ldha, Ldhal1,
Lgals3bp, LOC100910973, LOC120101643, LOC685548, Lyve1, Macrod1, Manf, Marchf6, Mat1a, Mgat1, Mrfap1, Mrpl17, Mrpl41, Mrps12, Mrps24, Mrps5, Msmo1, Mst1, Mtarc1, Mtarc2, Mtch2, Mvd, Mvk, Myh9, Ncln,
Ndufb10, Nek7, Npc2, Npm1, Nr0b2, Nsdhl, Ntmt1, P4hb, Pah, Pck1, Pdia3, Pdia4, Pdia5, Pecr, Pemt, Pgam1, Pgap2, Pgk1, Pgrmc1, Pgrmc2, Phb2, Pigr, Pitpnb, Pkig, Pklr,
Plaat3, Plac8, Plbd2, Plg, Plpp3, Plrg1, Pmm2, Pmvk, Ppp1cc, Ppp2r1b, Prdx2, Prkd3, Prlr, Prodh2, Prps1, Psma1, Psma4, Psma6, Psmb10, Psmc4, Psmd2, Psme1, Psme2, Psmg1, Pttg1ip,
Puf60, Rack1, Rdh10, Rdh7, Rexo4, RGD1561181, RGD1564906, RGD1565157, RGD1565889, Rheb, Rnh1, Rpl10a, Rpl12, Rpl23, Rpl6, Rps10, Rps11, Rps15, Rps17, Rps19, Rps3a, Rps6, Rrbp1, RT1-Da, Samm50,
Sc5d, Sdf2l1, Sec11a, Sec22b, Sec31a, Selenow, Serf2, Serpina11, Serpina3c, Serpind1, Serping1, Sgta, Shmt2, Sigmar1, Slc22a1, Slc22a7, Slc25a10, Slc25a3, Slc27a2, Slc2a2, Slc38a3, Slc40a1, Slc6a13, Slpi, Smpd1,
Snrnp25, Snw1, Sod1, Sparc, Sptbn1, Srd5a1, St3gal6, Stap2, Stbd1, Stmn1, Stmp1, SULT1C1, Sult1e1, Sult2a1, Swi5, Tacr1, Thada, Thnsl2, Tmed2, Tnfrsf9, Tpcn1, Tpt1, Tram1, Trir, Tsc22d1,
Tsku, Tst, Tuba1b, Txn1, Txndc15, Tyrobp, Ube2l6, Ubl4a, Ugdh, Unc5a, Uso1, Usp3, Usp5, Vdac2, Vkorc1, Vps25, Vps29, Vrk3, Wbp2, Xpo1, Ywhah, Znrf1
